Gene set: OTUB1
Species: Homo sapiens
Database: Harmonizome dataset CM4AI KOLF21J CRISPRi Gene Perturbation Atlas
Description: OTU deubiquitinase, ubiquitin aldehyde binding 1. The product of this gene is a member of the OTU (ovarian tumor) superfamily of predicted cysteine proteases. The encoded protein is a highly specific ubiquitin iso-peptidase, and cleaves ubiquitin from branched poly-ubiquitin chains but not from ubiquitinated substrates. It interacts with another ubiquitin protease and an E3 ubiquitin ligase that inhibits cytokine gene transcription in the immune system. It is proposed to function in specific ubiquitin-dependent pathways, possibly by providing an editing function for polyubiquitin chain growth. Alternative splicing results in multiple transcript variants. [provided by RefSeq, Jul 2008] (NCBI Entrez Gene Database, 55611)
Set type: gene perturbation
Association: gene-gene perturbation associations by differential expression of gene A following perturbation of gene B
Measurement: gene expression by RNA-seq

Increased expression (256):
NBPF20, LINGO3, ACTA2, PRR18, HYAL1, PYDC1, TCEA3, LRRIQ3, ERVFRD-1, FXYD3, ADRB2, CNTN5, NRIP2, FCGR2A, CX3CL1, OPN1SW, KLHL1, APBB1IP, C20orf203, ICAM1, HSPA1L, PF4, LURAP1L, NRROS, SLC24A5,
ZNF792, ACKR2, REC114, PLCXD3, MYOM3, CALY, SMIM36, SEL1L2, GUCA1B, ECE2, EMID1, FPR2, MYO7B, CSRP3, ZNF284, TBX22, ZNF99, ZNF98, C1orf146, FER1L6, TMEM144, SRPX2, PLEKHG1, PDILT, NOTO,
OR2AG1, TEF, PTH2, SLC16A8, EPHX4, GPR22, HYKK, CA1, BIRC7, CXCL6, HAS1, NOD2, SERPINE2, NDST4, MAP3K7CL, C1orf53, WDR87, RSPH6A, SPINK4, CYP2E1, NXPH4, GLUD2, ZNF662, SERPINE3, CYP2A13,
CATSPERT, TMOD4, HAO2, FMO2, TMPRSS3, TMEM190, MYL10, TSPAN8, ABO, PRDM6, FAM107A, STYXL2, PLPPR4, HJV, CATSPERH, SPMIP1, SPMIP9, IRF2-DT, PRRT1B, LOC124902436, MYMK, CFAP73, MEIOSIN, ATP5MGL, BRMS1,
FAM131C, SLC22A25, CLIP4, IRF4, ARL5C, PTPRQ, RHOXF2, PCDHA4, SLC35D3, SCRG1, ACOT1, GGACT, IL5, TLR7, PGLYRP2, BARX1, PIWIL3, MYOC, C1QTNF2, C1QL3, OAF, CFAP45, PRRT1, AWAT1, OR2A7,
HCST, TTC36, ARL15, FCN3, B4GALT2, SMYD1, SPHKAP, ITGB7, PCDHGB1, CFAP61, AKR1B15, IER5L, PARG, IP6K3, AGBL4, SYTL2, CLPSL1, FGF18, NR5A1, PATE2, GH1, POTEF, ITGA11, SLC31A2, OAZ3,
HPX, SLC52A1, HTR1A, ALAS2, MAMLD1, CRHR1, XK, ISL2, CHST1, BPI, RNF112, CEBPA, AMIGO1, ZFP92, SIAH3, ZCCHC18, C11orf96, ADORA1, SLC45A1, IL1A, TRAF3IP3, TDRD6, BMP1, MORC1, SULT6B1,
MRC1, TEX29, CPLX1, RPEL1, REM1, MPP4, STRC, MMP20, KRTAP2-3, NLRP10, CCDC170, OXCT2, PRSS36, NUDT18, GMNC, NCCRP1, B3GNT3, RNF39, TNFSF9, TMEM31, TSSK1B, VPREB3, GGN, GNMT, OR51I2,
SHISA3, AHSG, KCNK15, MOG, RNASE1, ADAP1, TM4SF19, PCDHGA12, GPAT2, NMUR1, ZNF483, PIGW, GYPC, NRBP2, KCTD13, SLC37A3, CDK20, AP4E1, ADH5, SAMD14, PCDH10, HERPUD1, LEFTY2, RPS17, PLCG2,
TRAF5, H3C10, CD163L1, DLEC1, PPT2, TRMT112, AMMECR1L, SELENOM, RNF212, TMEM117, EEF1D, KLHL4, KCNK6, IQANK1, FBXO2, RMDN2, PRIMPOL, AMPH, SOS2, BMP4, IPO13, MIER3, FDXR, SPRED3, GTF2E1,
RNF157, ZNF562, ZCCHC17, BZW1, CXorf38, METRN

Decreased expression (120):
U2AF1L4, OTUB1, SPATA1, ACTRT3, MISFA, FABP6, AMY2B, ODAD4, IPMK, FBXW4, CNOT1, B4GALT6, FAM47E, ZMYND15, ZNF470, RNF43, LMTK2, LMNB1, NCR3LG1, SPTBN5, STARD7, ZSWIM3, CHODL, ARL4D, NOL3,
SLC30A9, SPINK1, ZNF184, TNFAIP6, NAA15, SKIDA1, HRH3, HIPK4, MYL3, LHCGR, ACOT6, FRMD1, NLRP1, NEURL1, DYNC1LI1, CNTD1, CCDC178, HLA-DOB, MAML3, APOBEC2, ZSCAN31, INCA1, DHRS13, SLC7A1, ITGA6,
ATOSA, CCDC78, ZNF835, UPF2, BCO1, ANP32A, ARHGAP20, PDS5A, PLAT, FAM149B1, LYG2, AQP4, SMIM45, UCMA, CEMIP2, CFAP418, KIF3B, COQ4, MACROD2, SETD5, ABHD10, SIRPA, ELMO2, HSPA14, CHST9,
PCDHA9, EIF2S3, ZNF624, MAP1A, C10orf95, ICE2, OFD1, DYNC1LI2, TUBGCP6, RASL12, GPR173, CNTLN, PBLD, THOC6, SGF29, DAPK3, BICRA, DCTN2, CZIB, MAST2, LPCAT2, COG8, TMA16, ENPEP, ACO2,
IRS2, HPS5, MECP2, FEM1C, ECI1, ZKSCAN8, ADAT1, SLC27A5, MVB12A, XRN1, ZNF28, GHDC, CCDC175, RILP, MLLT6, CDAN1, DACT1, NPSR1, C6orf89, TM9SF2
